# SMARCA1 (DataSet_03_466)

Organism: Homo sapiens
Source: KnockTF
Method: differential expression after knockdown or knockout of a transcription factor or cofactor; direction is not given

Most changed genes, in the source's order (500):
POLR2J3, NPEPL1, TPH1, PTCH2, ARHGAP8, TNFRSF13C, MKI67, CALML4, ZDHHC11, PYROXD2, JMJD7-PLA2G4B, AMY2B, C1QTNF3, WNK4, PMFBP1, SNORA33, MUC1, GHRLOS, HLA-DOB, TTLL3, SKP1, TMPRSS5, ELMO3, CEACAM19, L1CAM,
CYP2D6, OXCT2, CCDC78, XIST, PILRA, ST20, AMH, ATAD3C, PFDN5, CCDC116, TNFRSF25, GOLGA8B, MYH15, PDIA2, DNASE1L2, GDF15, TNXB, AKR7A3, RPP21, GALNT14, GNB3, FGF21, TXNDC5, HYAL1, MIR3176,
ZMYND15, MMP14, RBM14-RBM4, DCX, NFKBID, PILRB, CORO6, DRP2, PTPN6, HOXA2, PCLO, CSNK2B, CHD1L, CTNND2, HERC2P2, UCN, FLRT1, SERTAD1, PLIN1, SACK1E, COL6A6, CLEC4F, GPRASP1, GOLGA6L9, MDM4,
KRTCAP2, HOXD9, COL27A1, TAGLN3, GGNBP1, MEST, CGB7, PROCA1, GIGYF1, CATSPER2, NEB, C1orf74, GFAP, TOMM5, TRIM74, DCT, CHTF8, HDAC10, TREX2, L3MBTL1, FLJ30679, GPR75, KLKP1, CYP4F2, ZNF713,
CTSK, DDX47, FKBP11, SPEN, UNC5CL, POU6F2, ANKRD24, TTYH1, ESX1, CACNG8, KIFC2, QRICH2, CDK5RAP3, PTPRZ1, RAB40AL, GSDMB, SH3GL1P1, NCKAP5, LIX1, SLC26A4, LGALS9, PCK1, RRBP1, NEFM, SCNN1D,
CLSTN2, SLC24A2, DNHD1, YJEFN3, COL7A1, FGF17, STMN4, SLC6A13, MYO1A, SEZ6, TM6SF2, DNAH1, SYN3, ARMCX4, TPM2, ADAMTS20, BSN, TCOF1, GARNL3, PNPLA7, SPARCL1, AGAP6, TMEM91, PLP1, MSH4,
SOX11, BDNF, HSP90AB4P, FSCN2, HSPB6, CCNL2, ZNF587, DIRC3, OAS3, RFPL4A, PLEKHA6, TRIM66, HUS1B, MTCP1, UCP3, ZNF8, CPNE7, TRPV1, COL11A1, SNORA72, SCHIP1, C6orf141, UTF1, DRD2, ZNF469,
MAP3K14, INHBE, AKR7L, ECM1, BMP8A, ANKLE1, SRCIN1, C1orf216, ZNF331, ANKHD1, LY6G5C, LTBP2, MIR4263, COL4A3, PDE1C, MIR3685, SLC5A11, MIR3185, AARSD1, ATG16L2, SCN11A, TLCD2, PRH1, ADM2, SRRM2,
DOK3, POU2F2, LENG8, KCNJ14, ARTN, IL18, KRT17, LPAR2, HSF4, CYP2E1, PTPRS, PRR22, WNK2, PAQR6, GOLGA6L10, MPL, ECHDC2, ASB5, CDC20B, AEBP1, LRRN3, CSAD, GNRH2, NICOL1, LTB4R,
ADAMTS13, UBA7, MAPK8IP3, EME2, NEIL1, PHF11, KSR2, SMARCA1, KCNQ1OT1, HCFC1, ZNF354C, ADAM32, MYH3, IDUA, GOLGA3, TMEM154, EGLN2, TAS2R20, NKTR, CENPF, SNORD46, CPNE9, RRH, C4B, FOXD4,
MBL1P, SSTR1, MYH7B, CEP250, FAM163A, ACTA1, ALS2CL, WDR27, SYCP2, AGAP4, STAG3L2, CLDN15, CIMIP5, RBM44, TMIE, RAPGEFL1, RFPL3S, UNCX, ZC3H12A, MAPK13, STARD9, TMEFF1, BCAN, ANKRD11, CROCCP3,
HFM1, FSIP2, TCEA3, SPAG17, PLGLB2, ADRA2B, ABI3BP, CYP3A5, IL11RA, PAX5, OR2AG2, MIP, DNAH10, FTCD, FNDC1, PCSK4, C1orf220, R3HDM2, DOCK3, CHD5, MYLK3, IGFL4, PABPC1L, KIF18B, RNF207,
CYP46A1, TM6SF1, TLX3, SLC26A7, KCNQ4, WDR90, GIPR, EXTL1, MIXL1, NAIP, MIR3939, FLJ13224, MAP1LC3B2, KLHDC1, NUSAP1, KRTAP19-1, REXO1, MYO9B, GALNT5, SLC25A27, OBSCN, BTNL9, KISS1R, LRRC56, AOC3,
ZNF121, NOXA1, CREBBP, MSH5, SYNE2, MAPK15, C3orf62, PDCD6, TACC2, IL22RA1, CD160, LAMB3, VSNL1, GPR87, SPP1, PAMR1, DNAJB13, FGF23, HOXC5, DLEU7, LAT, PDE6G, MYOM1, MAGEB6, RPL36A,
NBPF10, GABBR1, PKD1, SFN, MST1P2, SYCP2L, PPFIA4, DST, BTN3A3, AGAP9, BPTF, KCNH4, EHBP1L1, SEC31B, GDPD3, DLEU2L, SOX18, NBPF14, TBX15, CCDC13, ATG9B, NLRP14, INSM2, ITGA11, TMC5,
COPZ2, ATP8B3, SHISA7, LPIN3, ALPK3, PNPLA3, ZCWPW1, TDRD12, TNRC18, NCOA6, STAC3, CYP27C1, CACNA1C, RAI1, COLQ, MLXIPL, GNL3L, STX1B, SETD1B, RUNX1, KDM6B, ANKRD36, P2RY11, TMEM145, CPT1A,
SIPA1L3, RBBP6, LRRN1, UGT2B4, DNAH5, PCDHGA10, MEP1A, LUZP2, TAPBPL, LDHAL6B, ZSCAN10, CEACAM1, FOXP3, SETD1A, CENPE, GUCY1B2, RPS10, PRDM15, SMG1, NINL, FN3K, CACNA1B, DNM1, ANO4, KLHL29,
CHST6, CCDC150, MAB21L1, MZF1, GRIN2D, HOXD3, MIR3153, KCNK7, WDR72, PLXDC1, NDUFV2, RNFT2, ZNF157, PRR11, RHBDL1, LTB4R2, MCM8, SPTBN2, COL23A1, CRB2, FBXO15, MYBBP1A, NR5A1, LGR5, GTF2IRD2,
MIR17HG, CHCHD10, CNKSR1, FER1L4, NFKBIZ, SNORA71B, ZNF397, CCDC125, NBEAL2, ATF3, MREG, ATP1A3, ULK1, U2AF1, IL19, CAPN9, SNORD11, SP100, VEPH1, KDR, BTN1A1, HLA-DRA, DNAH8, TFEC, DGKI,
TAS2R4, KCNS2, ADAMTS14, HTR2A, SRL, LCAT, KLHL10, PLIN4, RIMBP3C, KLF8, TSIX, SRPX2, NHLH2, FHDC1, COL13A1, NLRC5, CEP290, GIPC3, MIR186, AGER, COL11A2, PIF1, ZFPM1, PAK6, ADAMTS10
